Homolog-Selective Strategy Probe Cdk6 GSE116187 3
Homo sapiens, Enrichr library RNAseq Automatic GEO Signatures Human

Study: GSE116187
Set type: genes differentially expressed between conditions of a GEO RNA-seq study

Up-regulated or higher (250):
ABAT, ABCC1, ABCC10, AC018738.2, AC073333.1, AC113404.1, ACOX1, ADAMTSL4, ADGRE2, ADGRE5, AHNAK, AKAP13, ALOX12, AMPD2, AMPD3, APOL4, ARAP1, ARHGAP18, ARHGAP30, ARHGEF3, ARRDC4, ATOSB, ATP2B4, ATP6V0A1, ATP6V1A,
B4GALT5, BAZ2A, BIRC6, BLTP1, BOD1L1, C11orf21, C1RL, CACNA2D4, CASP9, CBL, CBLB, CCDC170, CCND2, CD209, CD300C, CDC42EP3, CH507-9B2.4, CHI3L1, CHKB-CPT1B, CISH, CLEC10A, CLINT1, CNDP2, CREB3L2, CSF1R,
CYLD, CYP1B1, DDIT4, DENND1C, DNAJC16, DOK3, DYRK1B, ENG, EPHA1, F11R, FBRS, FCGR2A, FES, FGD2, FGR, FLVCR2, FUCA1, FURIN, FYB1, GALNT6, GBGT1, GMIP, GNS, GOLGA2, GOLGB1,
GPATCH2L, GRIN2D, GRIP1, GSN, GYS1, H2BC18, HERPUD1, HLA-E, HMBOX1, HSPG2, HTT, IDH1, IFT38, IGF1, IKBKE, IL3RA, IL7R, IRF5, ISY1-RAB43, ITGA5, ITPKC, ITPR1, IVD, KATNIP, KCNE3,
KDM4A, KDM4B, KDM4C, KDM5A, KDM5B, KDM6B, KMT2D, LAT, LGALS12, LHFPL2, LILRB2, LIMA1, LRSAM1, MACF1, MEGF8, MKNK1, MMP14, MMP2, MR1, MS4A7, MTHFR, MTMR14, MVP, MXD4, MYBPH,
MYO18A, MYO1G, NADSYN1, NAIP, NBAS, NBR1, NCKAP1L, NCKAP5L, NCOA3, NECTIN2, NF1, NFE2, NLRP1, NSFP1, NUDT16, OPN3, ORAI3, P2RX1, PAFAH2, PARP10, PBXIP1, PDLIM2, PEX19, PLCB2, PLEC,
PLEKHO2, PLIN3, PNRC1, PPFIBP1, PRAM1, PSD4, PTGS1, PTPRE, PUS7L, RAB31, RAB37, RAB3D, RAB5B, RAB7B, RALGAPA2, RAP1GAP2, RASGRP4, RASSF4, RCSD1, RETSAT, RFX5, RNASEL, RNF213, RNF41, RNF44,
RP11-1415C14.4, RP11-330H6.5, RPL3P4, RPS28P7, RPS6KA1, SAMHD1, SAT1, SCIMP, SEC24D, SEMA4A, SEMA6B, SERPINB1, SESN3, SFXN3, SH3BP1, SH3BP2, SHISA7, SIRPB1, SLC25A20, SLC33A2, SLC35H1, SLC6A6, SNX20, SNX33, SPCS2P4,
SPTLC2, SRC, STAT3, STAT6, STING1, STK40, STX4, SZT2, TBC1D17, TBKBP1, TEP1, TET2, TFE3, TFEC, THEMIS2, TIFAB, TIPE2, TMEM129, TMEM150A, TMEM43, TNFAIP2, TNFRSF14, TRAF3IP2, TRAF3IP3, TRAPPC11,
TRIM16, TRPV2, TSPAN32, TSPYL1, TXNIP, TYMP, UBN2, UNC13D, USF3, USO1, VENTX, VPS13D, WASHC2C, WDR26, WDR59, WIPF1, YPEL2, YPEL5, ZBTB48, ZER1, ZNF106, ZNF189, ZNF286A, ZNF627, ZNF692

Down-regulated or lower (250):
ACOT7, ANLN, ARL6IP6, ASF1B, ATAD2, ATAD5, AURKB, BARD1, BLM, BRCA1, BRIP1, C19orf48P, C21orf58, C4orf46, CARHSP1, CASP2, CASP8AP2, CCHCR1, CCNA2, CCNE1, CCNE2, CDC25A, CDC45, CDC6, CDC7,
CDCA4, CDCA5, CDCA7, CDCA7L, CDCA8, CDK1, CDK2, CDKN2C, CDT1, CENPK, CENPM, CENPN, CENPU, CHAF1A, CHAF1B, CHEK1, CHTF18, CIP2A, CLSPN, CSE1L, CTNNAL1, DDIAS, DDX11, DEK, DGCR8,
DHFR, DNA2, DNAJC9, DNMT1, DONSON, DSCC1, DSN1, DTL, DTYMK, DUT, DYNC2I2, E2F1, E2F2, E2F7, E2F8, ESCO2, ESPL1, EXO1, EZH2, FADS1, FAM111A, FANCA, FANCC, FANCG, FANCI,
FBXO5, FEN1, FIGNL1, FOXM1, GINS1, GINS2, GINS3, GINS4, GMNN, GPRIN1, H2AZ1, HACD3, HAT1, HAUS2, HAUS5, HAUS8, HELLS, HIRIP3, HJURP, HLTF, HMCES, HMGB2, HSPA1A, ICMT, ITPR3,
JPT2, KANK2, KIF11, KIF15, KIF18B, KIF24, KIFC1, KLF11, KNTC1, LIG1, LMNB1, LRRC45, LRRCC1, MAD2L1, MASTL, MCM10, MCM2, MCM3, MCM4, MCM5, MCM6, MCM7, MCM8, MELK, MGME1,
MMS22L, MSH2, MSH6, MTHFD1, MYBL2, MYO19, NAP1L4, NASP, NCAPD3, NCAPG, NCAPG2, NCAPH, NCAPH2, NDC80, NR2C2AP, NRM, NSD2, NUDT21, NUP155, NUP85, NUSAP1, ORC1, ORC6, PAQR4, PASK,
PBK, PCLAF, PCNA, PHF19, PKMYT1, PLCXD1, PLK4, PM20D2, POGLUT3, POLA1, POLA2, POLD1, POLD3, POLE, POLE2, POLQ, PRC1, PRIM1, PRPS2, PSIP1, PSMC3IP, RAD21, RAD51, RAD51AP1, RAD51D,
RAD54B, RAD54L, RANBP1, RBBP7, RBBP8, RBL1, RECQL, RECQL4, RFC1, RFC2, RFC3, RFC4, RFC5, RFWD3, RIBC2, RMI2, RNASEH2A, RP11-424C20.2, RPA1, RRM1, RRM2, SAMD1, SFXN1, SHCBP1, SIVA1,
SKA1, SKP2, SLBP, SLC20A1, SLC29A1, SLC43A3, SLFN11, SMC1A, SMC2, SMC3, SNRNP25, SPAG5, SPC24, SPC25, STIL, STMN1, TACC3, TCF19, TEDC2, TFDP1, TICRR, TIMELESS, TIPIN, TK1, TMEM106C,
TMEM109, TMPO, TONSL, TOPBP1, TP73, TRIP13, TTI1, TUBB, TUBG1, TYMS, UBE2T, UBR7, UHRF1, UNG, USP1, USP37, WDHD1, WDR62, WDR76, WEE1, XRCC2, XRCC3, ZMYND19, ZNF367, ZWINT
